Gene list: Bexarotene_NCI-H661
Species: Homo sapiens
Database: Harmonizome dataset Tahoe Therapeutics Tahoe 100M Perturbation Atlas
Description: Bexarotene perturbation in NCI-H661 cell line (Tahoe Therapeutics)
Set type: drug perturbation
Association: gene-drug perturbation associations by differential expression of gene following drug perturbation
Measurement: gene expression by RNA-seq

Increased expression (100):
- TSC22D2 (TSC22 domain family member 2)
- ACSL3 (acyl-CoA synthetase long chain family member 3)
- ZNF292 (zinc finger protein 292)
- HSP90AB1 (heat shock protein 90 alpha family class B member 1)
- USP3 (ubiquitin specific peptidase 3)
- RHEB (Ras homolog, mTORC1 binding)
- PDGFC (platelet derived growth factor C)
- RAD21 (RAD21 cohesin complex component)
- RYBP (RING1 and YY1 binding protein)
- CDC73 (cell division cycle 73)
- QKI (QKI, KH domain containing RNA binding)
- HMGB2 (high mobility group box 2)
- HDAC9 (histone deacetylase 9)
- PPP1R12A (protein phosphatase 1 regulatory subunit 12A)
- KDM3A (lysine demethylase 3A)
- NCKAP1 (NCK associated protein 1)
- EPB41L2 (erythrocyte membrane protein band 4.1 like 2)
- DYRK1A (dual specificity tyrosine phosphorylation regulated kinase 1A)
- CNOT4 (CCR4-NOT transcription complex subunit 4)
- YAP1 (Yes1 associated transcriptional regulator)
- HBP1 (HMG-box transcription factor 1)
- GASK1B (golgi associated kinase 1B)
- TMSB4X (thymosin beta 4 X-linked)
- USP12 (ubiquitin specific peptidase 12)
- MTF2 (metal response element binding transcription factor 2)
- CKAP5 (cytoskeleton associated protein 5)
- LCA5 (lebercilin LCA5)
- DMXL1 (Dmx like 1)
- MBOAT2 (membrane bound glycerophospholipid O-acyltransferase 2)
- NPM1 (nucleophosmin 1)
- OSBPL9 (oxysterol binding protein like 9)
- MEMO1 (mediator of cell motility 1)
- MATR3 (matrin 3)
- H1-4 (H1.4 linker histone, cluster member)
- PDS5B (PDS5 cohesin associated factor B)
- SEMA3C (semaphorin 3C)
- RHOH (ras homolog family member H)
- SUPT5H (SPT5 homolog, DSIF elongation factor subunit)
- MRPS30 (mitochondrial ribosomal protein S30)
- TAF1D (TATA-box binding protein associated factor, RNA polymerase I subunit D)
- DDX3X (DEAD-box helicase 3 X-linked)
- THBS1 (thrombospondin 1)
- U2SURP (U2 snRNP associated SURP domain containing)
- ELF2 (E74 like ETS transcription factor 2)
- BTBD3 (BTB domain containing 3)
- WDR43 (WD repeat domain 43)
- SOX5 (SRY-box transcription factor 5)
- FXR1 (FMR1 autosomal homolog 1)
- PUM2 (pumilio RNA binding family member 2)
- EMP1 (epithelial membrane protein 1)
- CCNA2 (cyclin A2)
- BCLAF1 (BCL2 associated transcription factor 1)
- NDUFV2 (NADH:ubiquinone oxidoreductase core subunit V2)
- PTK2 (protein tyrosine kinase 2)
- ECT2 (epithelial cell transforming 2)
- PGAP1 (post-GPI attachment to proteins inositol deacylase 1)
- NAA16 (N-alpha-acetyltransferase 16, NatA auxiliary subunit)
- MKI67 (marker of proliferation Ki-67)
- RBM33 (RNA binding motif protein 33)
- TRA2A (transformer 2 alpha homolog)
- LRRFIP2 (LRR binding FLII interacting protein 2)
- MYO6 (myosin VI)
- ANLN (anillin, actin binding protein)
- CDC14A (cell division cycle 14A)
- SERINC1 (serine incorporator 1)
- CDC50A (cell division cycle 50 P4-ATPase accessory subunit A)
- NAMPT (nicotinamide phosphoribosyltransferase)
- FAR1 (fatty acyl-CoA reductase 1)
- CORO1C (coronin 1C)
- FIP1L1 (factor interacting with PAPOLA and CPSF1)
- PNISR (PNN interacting serine and arginine rich protein)
- PTPN11 (protein tyrosine phosphatase non-receptor type 11)
- TMEM39A (transmembrane protein 39A)
- MB21D2 (Mab-21 domain containing 2)
- ZFAND6 (zinc finger AN1-type containing 6)
- UBR5 (ubiquitin protein ligase E3 component n-recognin 5)
- PCDH17 (protocadherin 17)
- HIF1A (hypoxia inducible factor 1 subunit alpha)
- ZNF217 (zinc finger protein 217)
- KDM1A (lysine demethylase 1A)
- KAT6A (lysine acetyltransferase 6A)
- H1-0 (H1.0 linker histone)
- RAB14 (RAB14, member RAS oncogene family)
- FMR1 (fragile X messenger ribonucleoprotein 1)
- IPO7 (importin 7)
- PDAP1 (PDGFA associated protein 1)
- HSPH1 (heat shock protein family H (Hsp110) member 1)
- NUAK2 (NUAK family kinase 2)
- BIRC2 (baculoviral IAP repeat containing 2)
- PPP2R2A (protein phosphatase 2 regulatory subunit Balpha)
- OTUD6B (OTU deubiquitinase 6B)
- CEP44 (centrosomal protein 44)
- ICE1 (interactor of little elongation complex ELL subunit 1)
- CTTNBP2NL (CTTNBP2 N-terminal like)
- NPTN (neuroplastin)
- CDK17 (cyclin dependent kinase 17)
- MED12 (mediator complex subunit 12)
- DHX15 (DEAH-box helicase 15)
- DYNC2H1 (dynein cytoplasmic 2 heavy chain 1)
- FILIP1 (filamin A interacting protein 1)

Decreased expression (100):
- COL11A1 (collagen type XI alpha 1 chain)
- CADM2 (cell adhesion molecule 2)
- VIM (vimentin)
- ERBB4 (erb-b2 receptor tyrosine kinase 4)
- IMMP2L (inner mitochondrial membrane peptidase subunit 2)
- TMSB10 (thymosin beta 10)
- CTNNA2 (catenin alpha 2)
- RPS16 (ribosomal protein S16)
- PARD3B (par-3 family cell polarity regulator beta)
- GAPDH (glyceraldehyde-3-phosphate dehydrogenase)
- RPS6 (ribosomal protein S6)
- HS3ST5 (heparan sulfate-glucosamine 3-sulfotransferase 5)
- RPS8 (ribosomal protein S8)
- TENM3 (teneurin transmembrane protein 3)
- MDK (midkine)
- ITGAV (integrin subunit alpha V)
- RBMS3 (RNA binding motif single stranded interacting protein 3)
- SIPA1L3 (signal induced proliferation associated 1 like 3)
- CTNNA3 (catenin alpha 3)
- ADGRL2 (adhesion G protein-coupled receptor L2)
- NUCKS1 (nuclear casein kinase and cyclin dependent kinase substrate 1)
- WSB1 (WD repeat and SOCS box containing 1)
- SLIT2 (slit guidance ligand 2)
- RPL35A (ribosomal protein L35a)
- MARCKS (myristoylated alanine rich protein kinase C substrate)
- RPLP1 (ribosomal protein lateral stalk subunit P1)
- COL1A2 (collagen type I alpha 2 chain)
- MEIS2 (Meis homeobox 2)
- ADGRV1 (adhesion G protein-coupled receptor V1)
- UACA (uveal autoantigen with coiled-coil domains and ankyrin repeats)
- RPL11 (ribosomal protein L11)
- PTMA (prothymosin alpha)
- RPL23 (ribosomal protein L23)
- LRRC4C (leucine rich repeat containing 4C)
- SNX6 (sorting nexin 6)
- ROBO1 (roundabout guidance receptor 1)
- CDH10 (cadherin 10)
- SMYD3 (SET and MYND domain containing 3)
- ENO1 (enolase 1)
- HCN1 (hyperpolarization activated cyclic nucleotide gated potassium channel 1)
- COL5A2 (collagen type V alpha 2 chain)
- PCDH9 (protocadherin 9)
- NEBL (nebulette)
- RALGAPA1 (Ral GTPase activating protein catalytic subunit alpha 1)
- PFN1 (profilin 1)
- BMPR2 (bone morphogenetic protein receptor type 2)
- TPT1 (tumor protein, translationally-controlled 1)
- GPC3 (glypican 3)
- ANKRD12 (ankyrin repeat domain 12)
- FOXP2 (forkhead box P2)
- P4HA1 (prolyl 4-hydroxylase subunit alpha 1)
- RPL12 (ribosomal protein L12)
- DST (dystonin)
- RAD51B (RAD51 paralog B)
- PCLO (piccolo presynaptic cytomatrix protein)
- HSPB1 (heat shock protein family B (small) member 1)
- RPL31 (ribosomal protein L31)
- RPS3 (ribosomal protein S3)
- RPLP2 (ribosomal protein lateral stalk subunit P2)
- PBX3 (PBX homeobox 3)
- CDH6 (cadherin 6)
- TPR (translocated promoter region, nuclear basket protein)
- RPS19 (ribosomal protein S19)
- RPS12 (ribosomal protein S12)
- PHIP (PHIP subunit of CUL4-Ring ligase complex)
- CUX1 (cut like homeobox 1)
- ACTG1 (actin gamma 1)
- COL3A1 (collagen type III alpha 1 chain)
- CNRIP1 (cannabinoid receptor interacting protein 1)
- GALNTL6 (polypeptide N-acetylgalactosaminyltransferase like 6)
- GULP1 (GULP PTB domain containing engulfment adaptor 1)
- RPL36A (ribosomal protein L36a)
- NCAM2 (neural cell adhesion molecule 2)
- KPNB1 (karyopherin subunit beta 1)
- EIF4G3 (eukaryotic translation initiation factor 4 gamma 3)
- RPL37 (ribosomal protein L37)
- GARS1 (glycyl-tRNA synthetase 1)
- PRTG (protogenin)
- PCDH7 (protocadherin 7)
- HMCN1 (hemicentin 1)
- FBXO17 (F-box protein 17)
- ANK2 (ankyrin 2)
- CSMD3 (CUB and Sushi multiple domains 3)
- BPTF (bromodomain PHD finger transcription factor)
- TOX (thymocyte selection associated high mobility group box)
- CDH4 (cadherin 4)
- LAMC1 (laminin subunit gamma 1)
- PRELID2 (PRELI domain containing 2)
- RPS13 (ribosomal protein S13)
- MAP4 (microtubule associated protein 4)
- RPL37A (ribosomal protein L37a)
- SRP54 (signal recognition particle 54)
- NTM (neurotrimin)
- FTL (ferritin light chain)
- RPL5 (ribosomal protein L5)
- PRRC2C (proline rich coiled-coil 2C)
- GNAS (GNAS complex locus)
- MBD5 (methyl-CpG binding domain protein 5)
- RPS21 (ribosomal protein S21)
- KHDRBS1 (KH RNA binding domain containing, signal transduction associated 1)
